Entecavir (monohydrate)_HEC-1-A
Homo sapiens, Harmonizome dataset Tahoe Therapeutics Tahoe 100M Perturbation Atlas

Entecavir (monohydrate) perturbation in HEC-1-A cell line (Tahoe Therapeutics)

Set type: drug perturbation
Association: gene-drug perturbation associations by differential expression of gene following drug perturbation
Measurement: gene expression by RNA-seq

Increased expression (100):
UBE2E2, IGFBP3, FNDC3B, TBL1XR1, PSD3, IGF2BP2, HELZ, WDR43, LPP, ZNF292, AGAP1, PTK2, RNF145, CCNL1, SLMAP, SVIL, HMGA2, PARD3, PPP2R2A, ANKRD10, RBMS3, EGFR, ANKRD11, KDM6A, MKLN1,
WAC, ANXA2, ABTB2, UBE2E1, VCAN, IARS1, DLC1, TBC1D5, LAMA4, FHIP1A, AFDN, FXR1, PTPN12, SBF2, KMT2E, BHLHE40, OSBPL10, TRA2B, FMNL2, GPRC5A, LRBA, USP3, FNBP1L, SIPA1L3, DHX15,
TANC2, ZNF148, MEF2A, USP24, ANXA1, SRGAP1, RUNX1, JMJD1C, ERO1A, EEF1A1, LRPPRC, SETD5, FGD4, BICD1, BRIP1, LRRFIP2, HMGA1, CDC73, AHCTF1, SHANK2, ARHGAP26, TRIM2, CLIP4, UGCG, ERC1,
DYRK1A, ZNF644, CNOT1, GLS2, MATR3, NDUFAF2, MAML2, DOCK4, MTHFD1L, DENND1A, PDGFC, RAB3GAP1, BRWD1, PUM1, CCNT2, FAM168A, TFG, QKI, USP9X, TNFRSF10B, PCED1B, LIMCH1, NF1, TBC1D8, UBE2H

Decreased expression (100):
- GAPDH (glyceraldehyde-3-phosphate dehydrogenase)
- MT2A (metallothionein 2A)
- TMSB10 (thymosin beta 10)
- FTL (ferritin light chain)
- ACTG1 (actin gamma 1)
- TPT1 (tumor protein, translationally-controlled 1)
- ENO1 (enolase 1)
- HSP90B1 (heat shock protein 90 beta family member 1)
- RPS27A (ribosomal protein S27a)
- PTMA (prothymosin alpha)
- RPS19 (ribosomal protein S19)
- B2M (beta-2-microglobulin)
- RPS8 (ribosomal protein S8)
- RPL23 (ribosomal protein L23)
- RPL31 (ribosomal protein L31)
- RPL19 (ribosomal protein L19)
- UBC (ubiquitin C)
- RPL12 (ribosomal protein L12)
- EEF2 (eukaryotic translation elongation factor 2)
- RPL32 (ribosomal protein L32)
- MYH9 (myosin heavy chain 9)
- RPL35A (ribosomal protein L35a)
- RPLP1 (ribosomal protein lateral stalk subunit P1)
- RPLP2 (ribosomal protein lateral stalk subunit P2)
- PKM (pyruvate kinase M1/2)
- RPS3 (ribosomal protein S3)
- HSP90AB1 (heat shock protein 90 alpha family class B member 1)
- RPL9 (ribosomal protein L9)
- ASPH (aspartate beta-hydroxylase)
- S100A10 (S100 calcium binding protein A10)
- AHNAK (AHNAK nucleoprotein)
- CCND1 (cyclin D1)
- RPS29 (ribosomal protein S29)
- MYL12A (myosin light chain 12A)
- RPL35 (ribosomal protein L35)
- RPS6 (ribosomal protein S6)
- MT1X (metallothionein 1X)
- ARL6IP1 (ARL6 interacting reticulophagy regulator 1)
- RPL34 (ribosomal protein L34)
- RPL26 (ribosomal protein L26)
- RPL11 (ribosomal protein L11)
- FLNA (filamin A)
- APP (amyloid beta precursor protein)
- RPL7A (ribosomal protein L7a)
- RPL28 (ribosomal protein L28)
- RPS11 (ribosomal protein S11)
- HSP90AA1 (heat shock protein 90 alpha family class A member 1)
- TOP2A (DNA topoisomerase II alpha)
- RPS13 (ribosomal protein S13)
- HSPA5 (heat shock protein family A (Hsp70) member 5)
- RPS5 (ribosomal protein S5)
- CALR (calreticulin)
- RPL36 (ribosomal protein L36)
- RPLP0 (ribosomal protein lateral stalk subunit P0)
- HNRNPA2B1 (heterogeneous nuclear ribonucleoprotein A2/B1)
- DCBLD2 (discoidin, CUB and LCCL domain containing 2)
- S100A6 (S100 calcium binding protein A6)
- NUCKS1 (nuclear casein kinase and cyclin dependent kinase substrate 1)
- RPS14 (ribosomal protein S14)
- RPS12 (ribosomal protein S12)
- EIF1 (eukaryotic translation initiation factor 1)
- LAMB3 (laminin subunit beta 3)
- LDHA (lactate dehydrogenase A)
- CANX (calnexin)
- MKI67 (marker of proliferation Ki-67)
- RPL18 (ribosomal protein L18)
- TUBB4B (tubulin beta 4B class IVb)
- RACK1 (receptor for activated C kinase 1)
- RPS23 (ribosomal protein S23)
- RPL37A (ribosomal protein L37a)
- SET (SET nuclear proto-oncogene)
- OGA (O-GlcNAcase)
- DEK (DEK proto-oncogene)
- ACTN4 (actinin alpha 4)
- RPS27 (ribosomal protein S27)
- MYL12B (myosin light chain 12B)
- HNRNPH1 (heterogeneous nuclear ribonucleoprotein H1)
- RPS16 (ribosomal protein S16)
- RPS15 (ribosomal protein S15)
- CALM2 (calmodulin 2)
- RPS4X (ribosomal protein S4 X-linked)
- RPS21 (ribosomal protein S21)
- RPL38 (ribosomal protein L38)
- RPS24 (ribosomal protein S24)
- RPS10 (ribosomal protein S10)
- SEPTIN7 (septin 7)
- TPM4 (tropomyosin 4)
- RPS17 (ribosomal protein S17)
- RPL8 (ribosomal protein L8)
- RPS25 (ribosomal protein S25)
- RPL37 (ribosomal protein L37)
- GSTP1 (glutathione S-transferase pi 1)
- UQCRB (ubiquinol-cytochrome c reductase binding protein)
- TPI1 (triosephosphate isomerase 1)
- LOC112694756 (uncharaterized LOC112694756)
- EGR1 (early growth response 1)
- CCNI (cyclin I)
- RPL5 (ribosomal protein L5)
- RPL36A (ribosomal protein L36a)
- RPL15 (ribosomal protein L15)
